# LJP009 A375 24H-PD-0325901-0.12

Organism: Homo sapiens
Source: Enrichr library LINCS L1000 Chem Pert
Set type: genes differentially expressed after treatment with a drug or compound
Resource: https://clue.io/

Up-regulated or higher (104):
- ABCA1 (ATP binding cassette subfamily A member 1)
- ACKR3 (atypical chemokine receptor 3)
- ADD3 (adducin 3)
- ADIRF (adipogenesis regulatory factor)
- AHNAK (AHNAK nucleoprotein)
- AKAP7 (A-kinase anchoring protein 7)
- AKR1C3 (aldo-keto reductase family 1 member C3)
- ANXA4 (annexin A4)
- ATP1B1 (ATPase Na+/K+ transporting subunit beta 1)
- BEX4 (brain expressed X-linked 4)
- BST2 (bone marrow stromal cell antigen 2)
- BTBD3 (BTB domain containing 3)
- C11orf71 (chromosome 11 open reading frame 71)
- C1R (complement C1r)
- C1RL (complement C1r subcomponent like)
- C3 (complement C3)
- CCNG2 (cyclin G2)
- CD163 (CD163 molecule)
- CEP70 (centrosomal protein 70)
- CFB (complement factor B)
- CIRBP (cold inducible RNA binding protein)
- CLCN3 (Cl-/H+ antiporter 3)
- CRYAB (crystallin alpha B)
- CYBA (cytochrome b-245 alpha chain)
- DDR1 (discoidin domain receptor tyrosine kinase 1)
- DDX17 (DEAD-box helicase 17)
- DDX60 (DExD/H-box helicase 60)
- DST (dystonin)
- EFNA1 (ephrin A1)
- ELP5 (elongator acetyltransferase complex subunit 5)
- ERBB2 (erb-b2 receptor tyrosine kinase 2)
- ERBB3 (erb-b2 receptor tyrosine kinase 3)
- FADS1 (fatty acid desaturase 1)
- FOSL2 (FOS like 2, AP-1 transcription factor subunit)
- FOXO4 (forkhead box O4)
- GABARAP (GABA type A receptor-associated protein)
- GPX4 (glutathione peroxidase 4)
- GSTZ1 (glutathione S-transferase zeta 1)
- H1-0 (H1.0 linker histone)
- H1-2 (H1.2 linker histone, cluster member)
- H2AC6 (H2A clustered histone 6)
- H2BC12 (H2B clustered histone 12)
- H2BC5 (H2B clustered histone 5)
- HCFC1R1 (host cell factor C1 regulator 1)
- ID4 (inhibitor of DNA binding 4)
- IFITM1 (interferon induced transmembrane protein 1)
- IGF1 (insulin like growth factor 1)
- IGFBP6 (insulin like growth factor binding protein 6)
- IRF9 (interferon regulatory factor 9)
- JUND (JunD proto-oncogene, AP-1 transcription factor subunit)
- KRT19 (keratin 19)
- LCN2 (lipocalin 2)
- LTBP3 (latent transforming growth factor beta binding protein 3)
- LY96 (lymphocyte antigen 96)
- MARCHF8 (membrane associated ring-CH-type finger 8)
- MATN2 (matrilin 2)
- MEF2C (myocyte enhancer factor 2C)
- METRN (meteorin, glial cell differentiation regulator)
- MINDY1 (MINDY lysine 48 deubiquitinase 1)
- MS4A4A (membrane spanning 4-domains A4A)
- MSRB2 (methionine sulfoxide reductase B2)
- MTMR11 (myotubularin related protein 11)
- MVP (major vault protein)
- MXI1 (MAX interactor 1, dimerization protein)
- MYLK (myosin light chain kinase)
- NFKBIA (NFKB inhibitor alpha)
- NIPSNAP1 (nipsnap homolog 1)
- NNT (nicotinamide nucleotide transhydrogenase)
- NRCAM (neuronal cell adhesion molecule)
- NUPR1 (nuclear protein 1, transcriptional regulator)
- OLFM4 (olfactomedin 4)
- ORAI3 (ORAI calcium release-activated calcium modulator 3)
- OSR2 (odd-skipped related transciption factor 2)
- PDGFD (platelet derived growth factor D)
- PEG3 (paternally expressed 3)
- PLA2G2A (phospholipase A2 group IIA)
- PLAGL1 (PLAG1 like zinc finger 1)
- PLPP1 (phospholipid phosphatase 1)
- POLR2E (RNA polymerase II, I and III subunit E)
- PRAF2 (PRA1 domain family member 2)
- PTGS1 (prostaglandin-endoperoxide synthase 1)
- PTN (pleiotrophin)
- PYGL (glycogen phosphorylase L)
- REEP1 (receptor accessory protein 1)
- RETREG1 (reticulophagy regulator 1)
- RNASE1 (ribonuclease A family member 1, pancreatic)
- SCD (stearoyl-CoA desaturase)
- SERPINB9 (serpin family B member 9)
- SHC1 (SHC adaptor protein 1)
- SLC6A8 (solute carrier family 6 member 8)
- SOCS2 (suppressor of cytokine signaling 2)
- SOX2 (SRY-box transcription factor 2)
- SOX4 (SRY-box transcription factor 4)
- SPAG4 (sperm associated antigen 4)
- SREBF1 (sterol regulatory element binding transcription factor 1)
- SULT1A1 (sulfotransferase family 1A member 1)
- TM7SF2 (transmembrane 7 superfamily member 2)
- TMT1A (thiol methyltransferase 1A)
- TNFSF10 (TNF superfamily member 10)
- TNNT1 (troponin T1, slow skeletal type)
- TPP1 (tripeptidyl peptidase 1)
- TRIM22 (tripartite motif containing 22)
- WDR45 (WD repeat domain 45)
- ZSCAN31 (zinc finger and SCAN domain containing 31)

Down-regulated or lower (100):
SLCO4A1, BIRC5, BZW1, CXCL1, CEMIP2, HBEGF, UBE2C, TMEM97, RIOX2, PNP, ITGB5, IER3, COL6A1, S100A9, CSTA, EBNA1BP2, AK4, DUSP6, HSPH1, CD2, CCNA2, UCK2, IGHM, SYNCRIP, CACYBP,
DUSP4, TFF3, FABP4, HSPA8, MELK, SFRP1, STK17A, EIF4EBP1, GLS, ENOPH1, DTL, PAICS, ASNS, PPAT, HOPX, ELK3, SMCO4, FN1, ALDH1A3, TM4SF1, MICAL2, TLR4, SLC5A3, MTHFD2, COL4A2,
FZD7, TYRP1, SPRY4, TOP2A, AQP3, GZMK, GTPBP4, SLC20A1, HSP90AA1, S100A2, CDC20, MYO1B, GZMB, NFIB, S100A7, FKBP11, GINS2, FOSL1, NOLC1, ZMYM2, PHLDA1, CRLF1, SPRY2, RNPS1, RRM2,
RAN, CCL19, TCL1A, FGFR1, TRBC1, PLAUR, HMGA2, CYP1B1, YKT6, PHLDA2, PCOLCE2, HMGB2, COTL1, HES1, EFHD2, SNRPB, SLC43A3, SPRR3, CCND1, CD24, FABP5, CST7, NOP56, SNRPA1, POLE2
